Organism: Homo sapiens
Source: KEA3, L1000FWD kinase drug targets library
Content: genes that change under drugs that target the kinase (L1000)

Genes (427):
ABCA8, ACTA2, ACVR1B, ADA2, ADAT1, ADH1B, AGTR1, AKAP12, AKR1C1, AKR1C2, AKT1, ALDH2, ALDOB, AMIGO2, ANK3, ANKMY2, ANKRD6, ANXA1, AP2M1, APBB2, APOBEC3G, APOL1, AQP1, AQP3, ARF3,
ARG1, ARG2, ASPH, ATP1A1, ATP5MG, ATP6V0E2, ATP6V1D, ATP9A, AZIN1, BASP1, BCAP31, BEX1, BHLHE41, BMP2, BMP4, BPI, BSG, BTG2, BTK, CADM1, CALML5, CBLB, CCDC86, CCL20, CCL4,
CCL5, CCNA1, CCND2, CCR7, CD24, CD44, CD48, CD55, CD59, CD9, CDC42, CDH1, CDH11, CDHR5, CDKN1C, CEMIP, CHL1, CHMP4A, CHST2, CIAO3, CIB1, CLC, CLGN, CLIC4, CLIC5,
COL1A1, COL4A5, COL9A2, COMP, CPD, CPS1, CRYBG1, CSNK2B, CST6, CTSB, CTSE, CTSG, CTSK, CTSZ, CUTA, CXCL12, CXCL13, CXCL14, CXCL9, CYBRD1, CYP1B1, CYP3A5, DAB2, DBI, DCN,
DDC, DEFA4, DEGS1, DEPTOR, DHRS2, DIPK1A, DOCK4, DRAM1, DSC2, DSG3, DUOX2, DYRK2, ECHDC3, EFR3A, EFS, EGR1, EIF1AX, EIF1B, EIF3E, EIF3F, EIF3H, EIF3M, ELOVL5, ENC1, ENO2,
ENPP2, EPS8, EPYC, ESD, ESRP1, ETS2, ETV1, ETV5, EVI2A, EZR, F11R, F2RL1, FABP5, FABP7, FCGR2B, FCN1, FHOD3, FKBP1A, FLG, FLT3, FMOD, FN1, FOLR1, FOS, FXYD1,
FXYD5, GAD1, GADD45A, GALNT12, GAS1, GAS6, GAS7, GCH1, GDF15, GGH, GLUL, GMFG, GPM6B, GPX2, GSDME, GSTM3, GULP1, HADHA, HBE1, HES1, HHEX, HLA-B, HLA-C, HLA-DMB, HLA-DPB1,
HLA-DQA1, HLA-DQB1, HLA-E, HLA-F, HLA-G, HMG20B, HMGCS1, HMOX1, HNMT, HOXC6, HOXD3, HSPA2, HSPA6, IDH1, IFI27, IFITM1, IFITM2, IFRD2, IGF2BP3, IGFBP2, IGFBP5, IGHM, IGLL3P, IGSF3, IKBKE,
IKZF1, INHBA, ITPR1, KCNJ15, KCTD12, KIF14, KLK10, KLK5, KLK6, KLK7, KRT10, KRT13, KRT14, KRT15, KRT16, KRT17, KRT18, KRT5, KRT6A, KRT6B, KRT8, KRT81, LDLR, LEPR, LGR4,
LITAF, LMCD1, LMO2, LPAR1, LRP4, LRRC15, LRRN3, LTF, LY86, LYRM4, LYZ, M6PR, MAGEA3, MAOA, MAOB, MAP7, MAPK1, MARCKS, MBOAT7, MDM2, MEIS1, MET, MFAP5, MGP, MMP7,
MNDA, MRTFB, MT1M, MUC16, MXRA8, MYH11, NFATC3, NFIB, NGRN, NIBAN1, NNMT, NQO1, NR4A2, NSG1, NTAQ1, NUDT4, NUSAP1, NVL, OAS1, OAS2, OAT, OLFM1, OLFML2A, OPN3, OXA1L,
P4HB, PAWR, PCK1, PCOLCE, PCP4, PDCD4, PDE8B, PDLIM5, PENK, PFKL, PFKP, PHLDA1, PIN1, PKM, PLCB1, PLSCR3, PLSCR4, PNOC, POLR1D, POLR2E, POPDC3, PRAME, PRKAR2B, PRMT2, PRNP,
PROM1, PRPF4, PRPS2, PSMD12, PTGES, PTGIS, PTGS2, PTX3, PVALB, PWP2, PXMP2, QPRT, RAB15, RAD23B, RANBP1, RBP1, RBP4, RDX, REC8, REG1A, RELN, RETREG1, REV3L, RHOB, RHOBTB3,
RIN2, RNASE1, RNASE4, RNF128, RRM2, RSAD2, RUNX1, RUNX3, S100A2, S100A7, S100A8, S100A9, SAT1, SCARB2, SCGB1D2, SCGB2A1, SCGB2A2, SDC4, SELENOP, SEPTIN8, SFN, SFRP4, SFTPB, SGK1, SLC17A7,
SLC1A1, SLC24A3, SLC27A2, SLC2A3, SLC38A2, SLC39A8, SLC6A8, SLPI, SNAI2, SOBP, SORD, SORL1, SOX11, SOX17, SOX4, SPARC, SPON1, SPP1, SPRR1B, SQLE, SQOR, SQSTM1, SRC, SRGN, SRRM2,
STC1, STX3, SV2B, SYT1, TAF10, TAGLN, TALDO1, TBC1D4, TCF4, TGFBI, TGIF1, THBS1, TIMM9, TIMP3, TIPARP, TJP2, TM4SF1, TMEFF1, TMEM158, TMOD1, TNFRSF21, TNFSF10, TNIK, TNS3, TPI1,
TPM1, TRAPPC10, TRPS1, TSEN34, TSPAN5, TSPAN7, TTC19, TTC3, TUBA4A, TUBB2A, TUBB2B, TWF1, TWIST1, U2AF1, UBE2S, UBE3C, VCAM1, VPS28, WASF1, WASHC4, WT1, ZBTB20, ZFAND6, ZIC1, ZMAT3,
ZNF423, ZNF91

Set: AURKA.AURKB.EGFR.FGFR1.FGFR2.KDR.PDGFRA.PDGFRB CPC014 A375 6H:BRD-K91696562-001-01-8:10
